# M-PHENYLENEDIAMINE2HCL

Organism: Homo sapiens
Source: Enrichr library LINCS L1000 Chem Pert Consensus Sigs
Set type: genes differentially expressed after treatment with a drug or compound
Resource: https://maayanlab.cloud/sigcom-lincs/#/Download

Up-regulated or higher (245):
ANXA2 G0S2 CAPG SFN AGPAT5 SPRR1B KRT5 IGFBP5 PRC1 SCPEP1 DLK1 SLC25A6 NR4A2 CSTA TRIB3 CPB1 MFAP4 PIP TENT4A TIA1 IL32 FMOD SNAP25 RPL39L RHCG
PI3 POLR3B CKAP4 JUP STAP1 IDH2 MAP3K7CL PPARG ARMCX1 CYP4F3 ADIPOQ PTPRN2 CLIC3 MEIS2 FILIP1L PAPSS2 IL1RN GPSM2 CTSK SPRR1A TACSTD2 KIAA0753 SLC2A10 SOX11 POSTN
CCNB2 AGTR1 S100A6 IGSF1 FADS2 CCR2 RGS13 ITGB4 PLBD1 GLA CENPU CSK GAL CHGB TMSB15A BMP4 HIGD2A PCLAF ATP2A2 PDGFRL EPB41L3 TLR5 GEM PKP1 FRZB
DNAJA3 GADD45G CYP1B1 BID COL4A5 OAT FABP4 PELI1 KCNMB1 CYP27A1 NUSAP1 CD36 EIF2D COMT KRT17 SERPINB5 SLC35D1 KRT16 LAMA3 PLEKHM1 CLCA2 TLR4 LGR5 COL10A1 BIN1
ACTG2 AREG LGALS3BP DCLK1 KLF2 SOX9 VCAN LY96 NEBL PMP22 DEPP1 ALDH7A1 APOD KRT6B E2F2 CRABP1 PXDN MLPH IL1R2 S100A9 ST6GALNAC5 SVIL CRNKL1 ME3 SRPX
STK38L CAMKK2 FZD2 ACSL1 EDEM3 ABCA1 CHRDL1 AQP3 SCGB1A1 SHB DHRS1 ANXA5 TRIM29 LDOC1 IKBKE EGF ZNF185 GASK1B CX3CR1 ABLIM1 CD27 TCF7L1 PTN SNRPB MFAP2
LTA4H EPHB3 THSD7A EFHD1 CHRNA1 VSNL1 GPC3 CTSE DPYD C4BPA NUDT9 LRRC8B RAB31 MAL CRISP3 VDR KLK5 MRPS30 SEMA3C MGP ENC1 CHST15 ASS1 CD14 TOX3
DDX21 SERPINA3 NDRG2 CLU TTN HOXB2 ZHX2 SCG5 ADAM9 TRMT11 LEPR TMEM255A FMO1 MYBPC1 PDGFRA SH3YL1 TNFSF10 CD93 ST6GALNAC2 KRT14 RRS1 ISL1 F5 KCNN4 IGFBP1
PBX3 SDC1 PMM2 INPP4B PDLIM3 CAPN2 EFEMP1 HACL2 OXA1L GPX2 PLSCR3 HEATR1 S100A7 KRT13 COL14A1 LYPD3 KRT6A DYSF CYCS SRD5A1 PKIA CEACAM6 IMPA2 S100A2 TMEM158
CARTPT LPL ADH1B SPRR2B RIN2 ASPN GPRC5A PCNA GIMAP4 CRABP2 MYLK LTF ST6GAL1 BACH2 KRT15 NRGN SPOCK1 CPQ PSCA GATA3

Down-regulated or lower (245):
ABCG2, ACAA1, ACOT7, ACSL5, ADAMTS1, ADAT1, ADGRG2, ADH5, ADRB2, AGRN, AIDA, ANK3, ANXA1, AOC1, AP2S1, APOBEC3G, ARAP2, ARHGEF3, ASAH1, ATP8B1, BAG2, BANK1, BHLHE41, BIRC3, BZW1,
CADM1, CAP1, CAPNS1, CAPRIN1, CASP7, CCL4, CCL8, CCN1, CCN2, CCR7, CD2AP, CD40, CD69, CD81, CD99, CDC42, CDH2, CHMP4A, CHN2, CITED2, CLC, CLDN10, CLEC11A, CMTM6, CNIH4,
CPM, CST1, CTNNB1, CTSZ, DCK, DDAH1, DDIT4, DEGS1, DENND5A, DHRS2, DLD, DPP4, DRC9, DSE, DUSP2, EAF2, EGR1, EIF5, ENO2, ENPP2, ENPP4, EPHX1, ERAP2, ERVMER34-1, ESR1,
F13A1, FBXO9, FERMT2, FKBP9, FSCN1, FZD5, GBA3, GDI2, GLIPR1, GNA11, GNA15, GNG11, GOLT1B, GPM6B, GPR39, GPX1, GSTA1, GTF3A, GZMB, HILPDA, HLTF, HMGN3, HNRNPL, HOXB7, HPGD,
HSP90AA1, HSPA1A, HSPA5, IARS2, IFITM1, IL18RAP, IRF7, ITM2C, JADE2, KRT18, KRT8, LAPTM4B, LCP1, LMO2, LMO4, LXN, LY75, LYN, LYPD1, MALL, MAP7, MARCKS, MDK, METAP1, MFSD1,
MLC1, MMD, MOCOS, MPPED2, MS4A4A, MSX1, MT1F, MT1M, MT1X, MT2A, MYO5C, NAT1, NEFH, NELL2, NKAPD1, NKG7, NLRP2, NNMT, NPTX1, NPTX2, NRN1, NUP93, NVL, OARD1, OPN3,
P2RY14, P4HTM, PAEP, PAN2, PDCD4, PDGFC, PDHX, PDIA3, PFKP, PIP4K2C, PLEK, PLS3, POLR2I, POMP, PON2, PRG2, PROM1, PTCH1, PTX3, RAB13, RAB5A, RAB6A, RABGAP1L, RAD23B, RANBP9,
RAP1B, RBM34, RCAN1, RCN1, RGL1, RGS1, RHEB, RNF14, RNF167, RPP38, RPS6KC1, RUNX3, SCGB2A1, SEL1L3, SELENOP, SELENOW, SET, SEZ6L2, SGPP1, SHOC2, SLC1A1, SLC20A1, SLC26A2, SLC2A5, SLC30A1,
SLC39A8, SLC43A3, SLC4A4, SMYD2, SNX11, SOWAHC, SOX17, SPARCL1, SPCS1, SPINT2, SPRY2, STK10, STOM, STX18, STXBP6, SWAP70, TARP, TFDP2, TFPI2, TGFB1, TLE1, TLE2, TMEM231, TNS3, TPM4,
TSC22D1, TSNAX, TSPAN13, TSPAN4, TSPAN7, TXNDC9, VAMP8, VDAC1, WDR26, ZBTB16, ZBTB20, ZIC1, ZNF134, ZNF329, ZNF430, ZNF551, ZNF586, ZNF721, ZNF91, ZSCAN18
